Gene set: CPC014 HEPG2 6H-BRD-A20697603-10.0
Species: Homo sapiens
Database: Enrichr library LINCS L1000 Chem Pert
Set type: genes differentially expressed after treatment with a drug or compound
Resource: https://clue.io/

Up-regulated or higher (77):
- ACKR1 (atypical chemokine receptor 1 (Duffy blood group))
- ADCY9 (adenylate cyclase 9)
- ADRA1A (adrenoceptor alpha 1A)
- AGO2 (argonaute RISC catalytic component 2)
- AOX1 (aldehyde oxidase 1)
- APMAP (adipocyte plasma membrane associated protein)
- ARHGAP19 (Rho GTPase activating protein 19)
- ARHGAP33 (Rho GTPase activating protein 33)
- ARHGEF6 (Rac/Cdc42 guanine nucleotide exchange factor 6)
- ARIH1 (ariadne RBR E3 ubiquitin protein ligase 1)
- ATP6V0A1 (ATPase H+ transporting V0 subunit a1)
- AZGP1 (alpha-2-glycoprotein 1, zinc-binding)
- BCKDHB (branched chain keto acid dehydrogenase E1 subunit beta)
- BMAL1 (basic helix-loop-helix ARNT like 1)
- C11orf71 (chromosome 11 open reading frame 71)
- CALM3 (calmodulin 3)
- CCDC59 (coiled-coil domain containing 59)
- CCND3 (cyclin D3)
- CD24 (CD24 molecule)
- CDC14B (cell division cycle 14B)
- CHML (CHM like Rab escort protein)
- CLCNKB (chloride voltage-gated channel Kb)
- CMAS (cytidine monophosphate N-acetylneuraminic acid synthetase)
- CST6 (cystatin E/M)
- CYP51A1 (cytochrome P450 family 51 subfamily A member 1)
- DDB2 (damage specific DNA binding protein 2)
- DDX27 (DEAD-box helicase 27)
- DICER1 (dicer 1, ribonuclease III)
- DOCK6 (dedicator of cytokinesis 6)
- ENPP1 (ectonucleotide pyrophosphatase/phosphodiesterase 1)
- EPS15 (epidermal growth factor receptor pathway substrate 15)
- ERG (ETS transcription factor ERG)
- FBXL12 (F-box and leucine rich repeat protein 12)
- FGFR3 (fibroblast growth factor receptor 3)
- FRMPD1 (FERM and PDZ domain containing 1)
- GJB3 (gap junction protein beta 3)
- GPR85 (G protein-coupled receptor 85)
- GRM5 (glutamate metabotropic receptor 5)
- GTF2H2B (general transcription factor IIH subunit 2B (pseudogene))
- HLA-DRA (major histocompatibility complex, class II, DR alpha)
- HSPG2 (heparan sulfate proteoglycan 2)
- IER3IP1 (immediate early response 3 interacting protein 1)
- IFT81 (intraflagellar transport 81)
- IL16 (interleukin 16)
- IL27RA (interleukin 27 receptor subunit alpha)
- INF2 (inverted formin 2)
- ING1 (inhibitor of growth family member 1)
- IPO7 (importin 7)
- ITGB4 (integrin subunit beta 4)
- JAK1 (Janus kinase 1)
- KAZALD1 (Kazal type serine peptidase inhibitor domain 1)
- LAIR2 (leukocyte associated immunoglobulin like receptor 2)
- LHCGR (luteinizing hormone/choriogonadotropin receptor)
- LOXL2 (lysyl oxidase like 2)
- LPCAT4 (lysophosphatidylcholine acyltransferase 4)
- LRCH1 (leucine rich repeats and calponin homology domain containing 1)
- NASP (nuclear autoantigenic sperm protein)
- NR0B1 (nuclear receptor subfamily 0 group B member 1)
- NR0B2 (nuclear receptor subfamily 0 group B member 2)
- NR3C1 (nuclear receptor subfamily 3 group C member 1)
- PHC1 (polyhomeotic homolog 1)
- PKP3 (plakophilin 3)
- PRCP (prolylcarboxypeptidase)
- PRDM5 (PR/SET domain 5)
- PROM1 (prominin 1)
- PTPRC (protein tyrosine phosphatase receptor type C)
- RAB3GAP1 (RAB3 GTPase activating protein catalytic subunit 1)
- SIGLEC8 (sialic acid binding Ig like lectin 8)
- SMC3 (structural maintenance of chromosomes 3)
- SPICE1 (spindle and centriole associated protein 1)
- TADA3 (transcriptional adaptor 3)
- TCP10L3 (t-complex 10 like 3 (pseudogene))
- TGFB2 (transforming growth factor beta 2)
- ZNF148 (zinc finger protein 148)
- ZNF512B (zinc finger protein 512B)
- ZNHIT6 (zinc finger HIT-type containing 6)
- ZSWIM8 (zinc finger SWIM-type containing 8)

Down-regulated or lower (90):
- EGFR (epidermal growth factor receptor)
- GTSE1 (G2 and S-phase expressed 1)
- CA4 (carbonic anhydrase 4)
- CASP3 (caspase 3)
- ITGB3BP (integrin subunit beta 3 binding protein)
- COG7 (component of oligomeric golgi complex 7)
- ABLIM1 (actin binding LIM protein 1)
- CBR3 (carbonyl reductase 3)
- RFPL2 (ret finger protein like 2)
- VAPB (VAMP associated protein B and C)
- APOE (apolipoprotein E)
- XPNPEP3 (X-prolyl aminopeptidase 3)
- BABAM2 (BRISC and BRCA1 A complex member 2)
- FAM13A (family with sequence similarity 13 member A)
- STX1A (syntaxin 1A)
- RNH1 (ribonuclease/angiogenin inhibitor 1)
- CCZ1 (CCZ1 vacuolar protein trafficking and biogenesis associated)
- HDAC6 (histone deacetylase 6)
- CTTN (cortactin)
- EIF5 (eukaryotic translation initiation factor 5)
- AP3S2 (adaptor related protein complex 3 subunit sigma 2)
- FKBP8 (FKBP prolyl isomerase 8)
- OR2W1 (olfactory receptor family 2 subfamily W member 1)
- PLXNA1 (plexin A1)
- GAD1 (glutamate decarboxylase 1)
- GOLGA2 (golgin A2)
- KIF14 (kinesin family member 14)
- PSPH (phosphoserine phosphatase)
- CCDC93 (CCC complex scaffolding subunit CCDC93)
- EED (embryonic ectoderm development)
- DAG1 (dystroglycan 1)
- TMEM97 (transmembrane protein 97)
- ZNF451 (zinc finger protein 451)
- CSPP1 (centrosome and spindle pole associated protein 1)
- DCAF8 (DDB1 and CUL4 associated factor 8)
- SPAG7 (sperm associated antigen 7)
- PSME2 (proteasome activator subunit 2)
- HLA-DMA (major histocompatibility complex, class II, DM alpha)
- AUH (AU RNA binding methylglutaconyl-CoA hydratase)
- FERMT2 (FERM domain containing kindlin 2)
- FKBP4 (FKBP prolyl isomerase 4)
- OXA1L (OXA1L mitochondrial inner membrane insertase)
- HRK (harakiri, BCL2 interacting protein)
- APBB2 (amyloid beta precursor protein binding family B member 2)
- ATP2C1 (ATPase secretory pathway Ca2+ transporting 1)
- SLC22A1 (solute carrier family 22 member 1)
- LIPA (lipase A, lysosomal acid type)
- DIP2A (DIP2 acetate--CoA ligase A)
- CEP83 (centrosomal protein 83)
- CAMK1G (calcium/calmodulin dependent protein kinase IG)
- BCAN (brevican)
- C2CD2 (C2 calcium dependent domain containing 2)
- DIAPH1 (diaphanous related formin 1)
- CDK5R1 (cyclin dependent kinase 5 regulatory subunit 1)
- ARL4D (ARF like GTPase 4D)
- OXCT1 (3-oxoacid CoA-transferase 1)
- MBOAT7 (membrane bound acylglycerophosphatidylinositol O-acyltransferase MBOAT7)
- ARID5B (AT-rich interaction domain 5B)
- MNAT1 (MNAT1 component of CDK activating kinase)
- PLA2G15 (phospholipase A2 group XV)
- DMAC2L (distal membrane arm assembly component 2 like)
- ATP8B4 (ATPase phospholipid transporting 8B4 (putative))
- SH3BP5 (SH3 domain binding protein 5)
- CCR9 (C-C motif chemokine receptor 9)
- GAA (alpha glucosidase)
- RECK (reversion inducing cysteine rich protein with kazal motifs)
- CALML4 (calmodulin like 4)
- INPP1 (inositol polyphosphate-1-phosphatase)
- JMJD6 (jumonji domain containing 6, arginine demethylase and lysine hydroxylase)
- DAXX (death domain associated protein)
- CCKBR (cholecystokinin B receptor)
- FOXO4 (forkhead box O4)
- ADK (adenosine kinase)
- DNTTIP2 (deoxynucleotidyltransferase terminal interacting protein 2)
- CHD7 (chromodomain helicase DNA binding protein 7)
- HRC (histidine rich calcium binding protein)
- ACAT1 (acetyl-CoA acetyltransferase 1)
- DEPDC5 (DEP domain containing 5, GATOR1 subcomplex subunit)
- DBH (dopamine beta-hydroxylase)
- DENND1A (DENN domain containing 1A)
- EIF4E2 (eukaryotic translation initiation factor 4E family member 2)
- CCT8L2 (chaperonin containing TCP1 subunit 8 like 2)
- GABRR2 (gamma-aminobutyric acid type A receptor subunit rho2)
- SOX11 (SRY-box transcription factor 11)
- RFX5 (regulatory factor X5)
- CHTOP (chromatin target of PRMT1)
- ANGPTL2 (angiopoietin like 2)
- ARHGEF10 (Rho guanine nucleotide exchange factor 10)
- MRPL19 (mitochondrial ribosomal protein L19)
- ICAM3 (intercellular adhesion molecule 3)
